Organism: Homo sapiens
Source: Enrichr library LINCS L1000 Chem Pert Consensus Sigs
Set type: genes differentially expressed after treatment with a drug or compound
Resource: https://maayanlab.cloud/sigcom-lincs/#/Download

Up-regulated or higher (245):
EAPP, SEC24D, ATP2B1, MED23, UNC50, TPBG, FDFT1, GNE, SSR1, FOSL2, TXNDC9, CETN2, TCN1, KRT6B, TXNDC15, ASPN, FADS1, SLC7A1, MSLN, SEC23B, CLINT1, TMED2, TLE4, SERPINB3, DHCR7,
SHMT2, YME1L1, NTS, GOLPH3L, ELOVL4, SCGB1D2, SQLE, BET1, PRPF4, OPN3, VDR, SPRR1B, NANS, SLC30A5, SLC39A8, TMEM214, AK1, HMGCS1, SNAI2, CD55, HPGD, EDEM1, ARFGAP3, CNPY2, COL10A1,
TFF1, AGTR1, SEL1L, MOCOS, SPRR1A, SAR1B, TMEM45A, USO1, ECM1, TMEM243, AKR1B10, TMEM39A, ARMCX1, MED6, SERP1, KRT16, AKR1C2, EIF5, TMF1, LDLR, DDIT4, CDK2AP2, HYOU1, VCPKMT, TBC1D9,
JMJD6, CYP51A1, AKR1C1, GLRX, TPSAB1, ABHD4, FKBP2, SC5D, CEACAM6, NDUFAF4, UFM1, TMPRSS11E, DPAGT1, SLC33A1, PLD3, ESR1, TRIM16, HSD17B7, SRPRA, COL14A1, CD36, HERPUD1, LPAR6, ADAM12, AACS,
EPHX3, CYP1B1, DNAJB9, S100A12, SFRP4, IFRD2, MINPP1, CEACAM5, GOLT1B, TPD52L1, DAD1, SERPINB4, LPIN1, HMGCR, SSR4, IRS1, CPB1, COXFA4L2, ARMCX5, CSTA, S100A8, DHCR24, NNMT, AGR2, CEMIP,
MAGED1, ACAT2, ARL1, NSDHL, ARID4B, RABAC1, TFB2M, MCFD2, KDELR3, AKR1C3, SLC39A6, CDC42EP3, SPCS3, SRD5A1, MLPH, ALCAM, TGM1, SLC2A6, LIPA, TM9SF2, PGM3, LZTFL1, HSPA13, RHCG, IBTK,
COMP, IFNGR1, PDGFRL, PERP, MANF, ZW10, TNFRSF11B, AKR1B1, DSG3, ME1, EIF2AK3, AOPEP, ACSL1, G6PD, IDI1, PSAT1, MGAT2, NDEL1, CCN3, LTF, ITGBL1, MAP7, SERPINE2, GOT1, SLC7A11,
YIPF5, DDIT3, FKBP14, GORASP2, SDF2L1, TSC22D3, NUPR1, ELOVL6, SPRR2B, LMAN1, GHITM, PPL, FLG, PGD, TVP23B, MAGT1, PTX3, WNT5A, MIS12, SLC31A2, DCN, BASP1, SEC61B, ALDH3A1, SEC63,
GULP1, SRP54, SYT1, SLC31A1, FADS2, CHGB, S100A9, SRPRB, DNAJA3, MSMO1, ERG28, AADAC, PTS, SEC24A, TRAM1, FKBP11, KRT6A, INSIG1, GFPT1, SCD, ARCN1, SEZ6L2, SUCO, DSC3, CLCA2,
FGFBP1, DEPTOR, KRT14, NUCB2, FBP1, EGFL6, ALG5, PTGES, IGF1, GSTA4, SFN, PPP3CA, MUC5B, TRIM29, MYDGF, SLC35B1, RDH11, CHAC1, LYPD3, WASHC4

Down-regulated or lower (249):
A2M ACOT7 ACTG2 ACTN4 ADD3 ADM ADSL AFP AGAP1 AHSG AK4 AKAP1 AKAP12 AKIRIN1 ALB ALDH1A3 ALDH5A1 ANXA11 APOA2 APOC2 APOC3 APOLD1 ARHGDIB ASAP2 ATP1A2
B4GALT5 BLM BPHL C1QA C1QB CAMK2G CAMK2N1 CCND1 CD81 CDCA4 CDK6 CFAP298 CFI CHKA CHN2 CKB CLCA1 COL18A1 COL1A2 COL9A3 CORO1A CPVL CRYAB CXADR CYFIP2
DENND2A DHRS2 DIRAS3 DLK1 DNMT3B ENC1 EPN2 F2R F3 FABP1 FABP5 FABP7 FAM107A FCGBP FEZ1 FGF9 FGFR3 FGFR4 FLNC FN1 FOXF1 FOXG1 FRMD4A GADD45B GATM
GFAP GLDC GNAS GPC3 GPM6A GSTM3 GTSE1 HERC5 HES1 HEY1 HOMER1 HSD11B2 HSPA2 ID2 ID3 IFI27 IFI6 IFIT1 IFITM1 IFITM2 IFITM3 IGFBP1 IGLL1 IL17RB IL1RAP
ISG15 ITIH2 ITPK1 JPT1 KANK2 KCNJ16 KLF6 KLF9 KLHL23 KPNA2 KRT19 KRT20 KRT8 L1TD1 LCP2 LGALS3 LITAF LOXL2 LPP LPXN LRP4 MAGEA12 MAGEA3 MAGEA6 MAN1C1
MBP MCAM MIS18A MS4A12 MT1E MT1F MT1G MT1H MT1HL1 MT1X MT2A MTERF3 MTF2 MUC2 MXRA5 MYBL2 MYH11 MYL12B MYL9 NCAM1 NEK3 NES NKX2-2 NPIPB3 NRN1
NUP85 OLFML2A OPHN1 PADI2 PCDH17 PDE9A PDGFA PDGFRA PEG10 PEG3 PFKL PFN2 PLCE1 PLK1 PLP1 PMP2 PNMA8A PODXL POSTN PPT1 PRKCB PROM1 PRPSAP1 PRR11 PRUNE2
PSMD2 PVALB PXDN RABGAP1L RALY RAP1GAP RASSF2 RGS1 RHOC RNASE1 RPIA RPS6KA1 RUBCNL S100B SATB2 SCRG1 SELENOP SELENOW SEMA6A SERPINA3 SERPINA5 SERPINE1 SERPING1 SH3TC1 SHTN1
SLC26A2 SLC26A3 SLC2A5 SLC4A4 SLC6A1 SMARCD2 SNX10 SOBP SORBS1 SPARCL1 SPOCK1 SPRY4 SSX1 STAB1 SYNM TAOK3 TBC1D1 TBCB TCL1A TF TFRC TLE2 TLN1 TMT1A TNIK
TPX2 TSPAN8 TUBB2A TUBB2B TUBB3 TUBB4B UGT2A3 VPS35 VSIG4 VWF WEE1 YEATS2 YWHAZ ZBTB20 ZIC1 ZMYND8 ZNF160 ZNF331 ZNF586 ZNF611 ZNF665 ZNF721 ZNF83 ZYX

Gene set: Spiramide
